# CPC006 SNUC4 6H-BRD-K92301463-10.0

Organism: Homo sapiens
Source: Enrichr library LINCS L1000 Chem Pert
Set type: genes differentially expressed after treatment with a drug or compound
Resource: https://clue.io/

Up-regulated or higher (68):
- ACSBG1 (acyl-CoA synthetase bubblegum family member 1)
- ADD3 (adducin 3)
- AGL (amylo-alpha-1,6-glucosidase and 4-alpha-glucanotransferase)
- AKTIP (AKT interacting protein)
- ALDH3A1 (aldehyde dehydrogenase 3 family member A1)
- APOC4 (apolipoprotein C4)
- ASIC2 (acid sensing ion channel subunit 2)
- ASPN (asporin)
- ATG9A (autophagy related 9A)
- ATP1B1 (ATPase Na+/K+ transporting subunit beta 1)
- ATP6V0A1 (ATPase H+ transporting V0 subunit a1)
- AZGP1 (alpha-2-glycoprotein 1, zinc-binding)
- BCAT2 (branched chain amino acid transaminase 2)
- BCLAF1 (BCL2 associated transcription factor 1)
- BMAL1 (basic helix-loop-helix ARNT like 1)
- BNC1 (basonuclin zinc finger protein 1)
- BNC2 (basonuclin zinc finger protein 2)
- C5 (complement C5)
- CACNB2 (calcium voltage-gated channel auxiliary subunit beta 2)
- CAV2 (caveolin 2)
- CCDC106 (coiled-coil domain containing 106)
- CCDC92 (coiled-coil domain containing 92)
- CCHCR1 (coiled-coil alpha-helical rod protein 1)
- CCR9 (C-C motif chemokine receptor 9)
- CD163 (CD163 molecule)
- CD84 (CD84 molecule)
- CDC40 (cell division cycle 40)
- CDH4 (cadherin 4)
- CEP85 (centrosomal protein 85)
- CFAP68 (cilia and flagella associated protein 68)
- CMAS (cytidine monophosphate N-acetylneuraminic acid synthetase)
- COPS7B (COP9 signalosome subunit 7B)
- CORO1A (coronin 1A)
- CREB3L1 (cAMP responsive element binding protein 3 like 1)
- CUL4B (cullin 4B)
- DDX27 (DEAD-box helicase 27)
- DICER1 (dicer 1, ribonuclease III)
- DLEC1 (DLEC1 cilia and flagella associated protein)
- ECHDC1 (ethylmalonyl-CoA decarboxylase 1)
- EPHA3 (EPH receptor A3)
- ERBB3 (erb-b2 receptor tyrosine kinase 3)
- FERMT2 (FERM domain containing kindlin 2)
- FN1 (fibronectin 1)
- GNG5 (G protein subunit gamma 5)
- HEBP1 (heme binding protein 1)
- HLF (HLF transcription factor, PAR bZIP family member)
- HLTF (helicase like transcription factor)
- HNF4A (hepatocyte nuclear factor 4 alpha)
- INTS3 (integrator complex subunit 3)
- ITM2B (integral membrane protein 2B)
- KCNK7 (potassium two pore domain channel subfamily K member 7)
- KIF18B (kinesin family member 18B)
- LYRM1 (LYR motif containing 1)
- NR3C1 (nuclear receptor subfamily 3 group C member 1)
- P2RY13 (purinergic receptor P2Y13)
- PHGDH (phosphoglycerate dehydrogenase)
- PIN1 (peptidylprolyl cis/trans isomerase, NIMA-interacting 1)
- PRNP (prion protein (Kanno blood group))
- PTK2B (protein tyrosine kinase 2 beta)
- PWP1 (PWP1 homolog, endonuclein)
- RARB (retinoic acid receptor beta)
- RRAGA (Ras related GTP binding A)
- SYNRG (synergin gamma)
- TBP (TATA-box binding protein)
- TIPARP (TCDD inducible poly(ADP-ribose) polymerase)
- TNK2 (tyrosine kinase non receptor 2)
- ZNF586 (zinc finger protein 586)
- ZZEF1 (zinc finger ZZ-type and EF-hand domain containing 1)

Down-regulated or lower (53):
PTPRO SKIC2 HTR3A YWHAB CEBPZ CCNB1 AAK1 KCNF1 P2RY14 GTF2E2 IARS2 ZSWIM1 STX1A ITPR1 ZWILCH ELF5 ZSCAN5A NUS1P3 IGF2R AKR7A3 IL16 KCNN4 ZFAND5 BCL7A TALDO1
LAG3 IL13RA1 PPIC CEP104 NOL3 ADRA1A ID4 P2RY2 CEP72 KRT8P12 CUL9 CD320 IDS EIF4B ATF4 COL4A3 PFKL CTBP2 DNTTIP2 ARL6IP4 GNA15 ZWINT CRYZ MAPKAPK2 IFNW1
ZNF862 CD4 RECK
